MYD88
Homo sapiens, Harmonizome dataset LINCS L1000 CMAP CRISPR Knockout Consensus Signatures

myeloid differentiation primary response 88. This gene encodes a cytosolic adapter protein that plays a central role in the innate and adaptive immune response. This protein functions as an essential signal transducer in the interleukin-1 and Toll-like receptor signaling pathways. These pathways regulate that activation of numerous proinflammatory genes. The encoded protein consists of an N-terminal death domain and a C-terminal Toll-interleukin1 receptor domain. Patients with defects in this gene have an increased susceptibility to pyogenic bacterial infections. Alternate splicing results in multiple transcript variants. [provided by RefSeq, Feb 2010] (NCBI Entrez Gene Database, 4615)

Link: https://ncbi.nlm.nih.gov/gene/4615
Set type: gene perturbation
Association: gene-gene associations by differential expression of gene A following perturbation of gene B
Measurement: gene expression by L1000 assay

Increased expression (249):
WDR7, HSPB8, FABP4, IFI27, CXCL13, ENPP2, COL15A1, DNAJA3, SLC39A14, LUM, ISG15, MAGEA3, MT1M, AMDHD2, RGS5, CCL19, MYBPC1, CYP26B1, ASPN, RPS4Y1, CLU, DUSP5, VWF, TNS3, NEAT1,
DDX21, APOLD1, COL6A3, ADAMDEC1, PLPP1, C1S, DES, MSX1, SPARCL1, CAV1, TFF3, FN1, SELE, PLA2G2A, TSPAN4, COQ8A, KRT17, MAGEA12, MTUS1, CCN3, ADAMTS5, FBLN1, SLC20A1, MYL2, SRC,
TTN, COL6A2, DYNLL1, PLXNA1, ADH1B, PDE4DIP, STAT3, FGFR1, KDSR, DIO2, MIR22HG, IGF1, NFE2L1, TNNC1, HSD17B2, CD36, MYOF, DPT, ACTA1, HSPA1A, FMOD, DKK1, SYNGR3, FKBP11, TPM2,
TBC1D8, CD93, MT1G, PFKP, MVP, MFAP5, CCL8, P2RY14, WIF1, SERPINA1, KLHL41, AOC3, HMOX1, RHOF, RND3, ENPP1, MAGEA1, MAPKAPK2, IL32, L1CAM, CKM, PSMD4, CTSK, SETBP1, NARS1,
PARP12, SAMD4A, ADIRF, TNIP1, TIMP3, SDC4, TNNC2, COL3A1, ACKR3, FHL1, RABEP2, PLXND1, MYL1, KLF4, MYOT, APOD, VPS4B, MAGEA4, FAM50A, SEC14L1, MAST4, CFD, NR1H3, MAN2A1, IL6,
AKAP12, TXNL4A, NPY1R, DMTF1, AMPH, LGALS3BP, CARD10, COL6A1, EEF1A2, PDLIM5, PTCH1, CEBPB, KLF2, WARS1, DYNC1H1, ACADVL, COL5A2, LYST, MT1H, MT2A, MYH2, CDH5, GLA, PCSK5, IRS1,
MFAP4, SEMA6A, AKAP9, OLFML2B, THBS4, PCOLCE, PDGFRL, DST, FZD10, RUNX1T1, INA, AKAP8, SERPING1, MBD1, TGM2, ADRB2, MITF, CDIPT, ADIPOQ, GULP1, SIGLEC15, CLEC3B, ZBTB35, CRIP1, LAMB2,
FLT1, EZR, NNMT, CXCR4, DMD, PLVAP, PAPSS2, PLA2G2D, GCH1, CADM1, GTF2H2B, MPDZ, WFDC1, HSPH1, TCTA, CRISPLD2, DSP, PPL, TGFB3, MORC2, PKD1P1, STC2, HSPG2, DCN, UBR4,
JAG1, C14orf132, PTPRM, LOXL2, SLC16A1, ZCCHC2, PMP22, LDB2, PRAME, SV2B, GMDS, FHL2, SQSTM1, SNAI2, EGFL6, EPB41L3, CTSA, PERP, COL7A1, CHGB, PIK3CD, DAAM2, MT1F, FYCO1, MT1X,
GZMB, MTCL1, CALML5, DOCK9, CASQ2, EHD3, FBN1, SLC39A6, TAF1D, GOLGA8A, ATP2A2, EOGT, SASH1, ACTN2, CCT3, TNNI2, BCAP31, TPM3, IDO1, RAMP3, TSPAN7, DGLUCY, CHGA, LPCAT1

Decreased expression (249):
SSBP2, LCN2, ALOX5, SORL1, AUTS2, SERPINE2, PAK1, GATM, CHI3L1, RUBCNL, CDC42EP3, ENC1, OLFM4, ZFP36L1, IGFBP2, PDZK1IP1, GCA, ITGA4, FCGR2B, HLA-DQA1, VTCN1, BBOX1, WT1, RCBTB2, S100A8,
IGLL1, PCP4, ZDHHC6, WFDC2, TACSTD2, ARID4A, GNG7, FLRT3, CA12, DPYD, HBB, LPAR6, FCGR2A, ARHGDIB, MZB1, CFI, CD300A, CLC, METRN, MS4A3, FOLR1, ADD3, ALB, CXCL8, AOC1,
KRT19, DPEP1, SCG5, NREP, TSPAN5, CRABP2, CEP15, IDH2, PRKAR2B, RNASE6, CDH3, DDX11, LAPTM5, SNCA, DCK, DACH1, CEACAM6, KCTD12, TCL1A, KLHDC8A, DEFB1, CEMIP, PCDH9, HP, CEACAM8,
MYB, FCN1, PRG2, S100A9, MSMO1, BPI, SLC2A4RG, GFAP, LST1, DUOX2, PHACTR1, PECR, FCER1A, MGAM, LDOC1, FPR1, PF4, HS3ST1, RNASE2, SC5D, SPTSSA, ALDH2, MAL, NUSAP1, CLEC5A,
CDCA4, HTRA1, INSIG1, CD9, KLK7, STK38L, SSX2IP, IL2RG, NPM3, PAN2, S100A12, OXA1L, HMGN4, B3GNT2, CASP1, FAM171A1, ALOX5AP, SGMS1, KRT23, ARMCX2, ZNF22, PLEKHF2, SIRT3, XIC, CASP10,
LTA4H, DIRAS3, GPM6A, KRCC1, PPBP, CSTA, PTPRZ1, HS2ST1, LGALS13, IRX5, ACSM3, NUCKS1, CETN2, DNTT, PDZD8, FJX1, SLPI, RAD21, NPC2, RBM3, SMYD3, BLNK, RNF5, EIF3M, PLBD1,
TREM2, FOXC1, TMEM45A, ANPEP, EFHC2, ZBTB18, PLEKHB1, CORO2B, CYP4B1, SLC7A7, LILRA2, LYN, CKAP2, SLC15A2, CYP1B1, POLE3, ZNF274, PTMS, ITGAE, VAV3, IFITM2, ACOX2, TGFBI, GAP43, PBX3,
TRMT5, SELL, TCF21, CENPU, ID4, PTPRD, PDCD4, ACAT2, ST6GALNAC5, CCNA2, CHPT1, PUF60, HBD, PCSK1N, PRKCA, CYP4F3, EVI2A, FAR2, SLC16A4, PLAAT4, RAG1, CD1E, RLIG1, TESC, ALDOB,
TEX30, NPTX2, ENPP4, PRDX2, FAM107A, GPR183, KLK6, WASHC4, TFDP2, LTF, MBOAT2, SQLE, ENDOD1, DEFA4, HMGB3, APOC1, ELOVL2, NRGN, GLIPR1, PEG10, ASGR2, MARCKSL1, VCAN, MNDA, NME5,
TPM4, HMGCR, PNMA8A, MCUB, TYROBP, DHFR, ITPR1, SPIN1, NUDT21, PPA2, MSLN, MMP8, ANXA3, FHIT, ARF4, BPHL, TCN1, IDI1, ALDH3B2, DPY19L2P2, BUB3, CDKN2C, MAPK14, CDS1
